Gene list: CPC009 HA1E 6H-BRD-K03829970-10.0
Species: Homo sapiens
Database: Enrichr library LINCS L1000 Chem Pert
Set type: genes differentially expressed after treatment with a drug or compound
Resource: https://clue.io/

Up-regulated or higher (118):
- KRT4 (keratin 4)
- NKAPD1 (NKAP domain containing 1)
- ITGA2B (integrin subunit alpha 2b)
- DECR2 (2,4-dienoyl-CoA reductase 2)
- TCF20 (transcription factor 20)
- CLEC7A (C-type lectin domain containing 7A)
- LPCAT4 (lysophosphatidylcholine acyltransferase 4)
- TBC1D1 (TBC1 domain family member 1)
- FBXL12 (F-box and leucine rich repeat protein 12)
- ETF1 (eukaryotic translation termination factor 1)
- KIF18B (kinesin family member 18B)
- CD80 (CD80 molecule)
- TUBB6 (tubulin beta 6 class V)
- HBB (hemoglobin subunit beta)
- GAR1 (GAR1 ribonucleoprotein)
- IFT122 (intraflagellar transport 122)
- TCF12 (transcription factor 12)
- IFT74 (intraflagellar transport 74)
- HNRNPA3 (heterogeneous nuclear ribonucleoprotein A3)
- PTPRC (protein tyrosine phosphatase receptor type C)
- HDAC6 (histone deacetylase 6)
- PTPN21 (protein tyrosine phosphatase non-receptor type 21)
- NR0B1 (nuclear receptor subfamily 0 group B member 1)
- HBS1L (HBS1 like translational GTPase)
- NRF1 (nuclear respiratory factor 1)
- CFAP68 (cilia and flagella associated protein 68)
- WASHC3 (WASH complex subunit 3)
- CLCNKB (chloride voltage-gated channel Kb)
- SYNRG (synergin gamma)
- ITGB3 (integrin subunit beta 3)
- MAT2A (methionine adenosyltransferase 2A)
- ITGA5 (integrin subunit alpha 5)
- XRCC4 (X-ray repair cross complementing 4)
- ACAD8 (acyl-CoA dehydrogenase family member 8)
- PHC1 (polyhomeotic homolog 1)
- COX7C (cytochrome c oxidase subunit 7C)
- CASP6 (caspase 6)
- CALHM2 (calcium homeostasis modulator family member 2)
- PPP2R3C (protein phosphatase 2 regulatory subunit B''gamma)
- ZCCHC24 (zinc finger CCHC-type containing 24)
- CCHCR1 (coiled-coil alpha-helical rod protein 1)
- ITGA10 (integrin subunit alpha 10)
- COX7A2 (cytochrome c oxidase subunit 7A2)
- PDE4DIP (phosphodiesterase 4D interacting protein)
- DLGAP2 (DLG associated protein 2)
- PTGDR (prostaglandin D2 receptor)
- CNOT8 (CCR4-NOT transcription complex subunit 8)
- IGFBP1 (insulin like growth factor binding protein 1)
- HNRNPL (heterogeneous nuclear ribonucleoprotein L)
- TCP11L1 (t-complex 11 like 1)
- KIAA0509
- CHCHD7 (coiled-coil-helix-coiled-coil-helix domain containing 7)
- NPTN (neuroplastin)
- COPZ1 (coat protein complex I subunit zeta 1)
- IDH1 (isocitrate dehydrogenase (NADP(+)) 1)
- HHLA1 (HHLA1 neighbor of OC90)
- COX7B (cytochrome c oxidase subunit 7B)
- NRG1 (neuregulin 1)
- AGRN (agrin)
- BCL6 (BCL6 transcription repressor)
- COPS8 (COP9 signalosome subunit 8)
- ITGB4 (integrin subunit beta 4)
- AURKA (aurora kinase A)
- ARFGAP1 (ARF GTPase activating protein 1)
- IBTK (inhibitor of Bruton tyrosine kinase)
- FN1 (fibronectin 1)
- EID1 (EP300 interacting inhibitor of differentiation 1)
- C6orf62 (chromosome 6 open reading frame 62)
- PRAMEF11 (PRAME family member 11)
- ADCY9 (adenylate cyclase 9)
- ANKRD34C (ankyrin repeat domain 34C)
- CTC1 (CST telomere replication complex component 1)
- SUV39H1 (SUV39H1 histone lysine methyltransferase)
- ARHGAP33 (Rho GTPase activating protein 33)
- HAB1
- ZBTB24 (zinc finger and BTB domain containing 24)
- BIN3 (bridging integrator 3)
- IDS (iduronate 2-sulfatase)
- GJB3 (gap junction protein beta 3)
- NPHS2 (NPHS2 stomatin family member, podocin)
- NRXN2 (neurexin 2)
- KAZN (kazrin, periplakin interacting protein)
- DNAH3 (dynein axonemal heavy chain 3)
- UTP14A (UTP14A small subunit processome component)
- LAMP2 (lysosome associated membrane protein 2)
- TMEM97 (transmembrane protein 97)
- PRPF18 (pre-mRNA processing factor 18)
- IL22RA1 (interleukin 22 receptor subunit alpha 1)
- FUBP1 (far upstream element binding protein 1)
- PWP1 (PWP1 homolog, endonuclein)
- HSPG2 (heparan sulfate proteoglycan 2)
- IGFALS (insulin like growth factor binding protein acid labile subunit)
- EIF5A (eukaryotic translation initiation factor 5A)
- ALDH1A3 (aldehyde dehydrogenase 1 family member A3)
- C2CD2L (C2CD2 like)
- ITPR1 (inositol 1,4,5-trisphosphate receptor type 1)
- CA4 (carbonic anhydrase 4)
- IFT81 (intraflagellar transport 81)
- CACNB2 (calcium voltage-gated channel auxiliary subunit beta 2)
- NPTX1 (neuronal pentraxin 1)
- SHTN1 (shootin 1)
- EFCAB14 (EF-hand calcium binding domain 14)
- CPOX (coproporphyrinogen oxidase)
- KDM4A (lysine demethylase 4A)
- LILRB3 (leukocyte immunoglobulin like receptor B3)
- DKFZP434A062 (uncharacterized LOC26102)
- ISG20L2 (interferon stimulated exonuclease gene 20 like 2)
- PYCR3 (pyrroline-5-carboxylate reductase 3)
- KHDRBS1 (KH RNA binding domain containing, signal transduction associated 1)
- ST8SIA3 (ST8 alpha-N-acetyl-neuraminide alpha-2,8-sialyltransferase 3)
- IER3IP1 (immediate early response 3 interacting protein 1)
- SPAG1 (sperm associated antigen 1)
- IGFBP6 (insulin like growth factor binding protein 6)
- ALG6 (ALG6 alpha-1,3-glucosyltransferase)
- NR4A3 (nuclear receptor subfamily 4 group A member 3)
- CD163 (CD163 molecule)
- APOE (apolipoprotein E)
- CD24 (CD24 molecule)

Down-regulated or lower (82):
ABCA2, ADCY2, ANXA11, ARHGAP25, ARHGAP28, ASXL2, BCR, BHMT, BIN1, BMP2K, C12orf43, CARMIL1, CCHCR1, CCL5, CD28, CDC42EP4, CEACAM5, CELF2, CENPC, CHIC2, CLDN7, CNDP2, COL9A2, COPS2, CRBN,
CUL9, CYLD, DDX3X, DEGS1, DNAJC2, DNASE1L1, DPM3, DRAM1, DUSP3, DYNC2LI1, EBAG9, EDEM2, EDNRB, EGFR, EML3, FAIM, FDFT1, FFAR2, FGA, GET1, HDC, HEG1, HFE, HINT1, HMGN4,
HPRT1, IARS2, JADE2, KCNB1, KIF14, KLHL21, KXD1, MAPKAPK2, MNAT1, NUS1P3, PLSCR3, PSMB10, PSMD9, PSME2, PTK2B, RAC2, RALA, RECK, SFN, SH3BP5, SMNDC1, SQOR, STAT5B, STK38, TCERG1,
TP53BP1, USP6NL, WDR83OS, ZNF586, ZNF821, ZNF83, ZNF862
